Organism: Homo sapiens
Source: CM4AI KOLF21J CRISPRi Gene Perturbation Atlas, Harmonizome

Up-regulated genes (253):
ABCA4, ABCC9, ABITRAM, ACER2, ADAM21, ADAMTS18, AHSG, AKAP14, ALCAM, ALDH8A1, AMPD2, ANGPTL4, ANKRD61, ARAF, ARGFX, ARHGAP15, ARR3, ASB2, ASCL3, BATF2, BCL7C, BHMT2, BMP8B, BORCS6, BPIFB1,
BTLA, BTN3A2, C10orf90, C16orf86, C17orf100, C20orf204, C2orf72, CALHM5, CCDC121, CCL25, CCL5, CCNP, CCP110, CD38, CDH17, CELSR2, CERCAM, CFAP184, CFAP418, CFAP65, CHST5, CILP2, CLDND1, CLEC4C, CLEC4G,
CMPK2, CNR1, CNTNAP2, COG8, COL19A1, COLEC10, CPZ, CRYGB, DCTD, DEGS2, DENND11, DENND2D, DEPP1, DNAH12, DPH1, DSCAM, DYTN, EBF2, EFHB, EIF4E, ENTPD8, EPGN, ERAP1, ERG28, F11R,
FAM178B, FAM240C, FBXL15, FBXO15, FFAR4, GABRR1, GAL3ST2, GARIN1B, GATA3, GBA1, GCKR, GCLM, GDF5, GJC3, GNRHR, GOLGA6B, GPR21, GPR87, GRAPL, H3C14, HAMP, HAPLN3, HES1, HHATL, HORMAD2,
HSPA1L, HYAL3, IFI27, IL2RA, IQCC, IRF7, ITGB7, KLK10, LBHD1, LDLR, LEP, LHX8, LIME1, LINC02798, LPAR6, LRRC25, LRRC36, LRRD1, LTBP4, LTC4S, LY6G5C, MAEL, MAGIX, MAIP1, MANSC4,
MAP1LC3C, MBD1, MCHR1, MEPE, MFAP4, MFSD8, MILR1, MIXL1, MLN, MMAB, MPDU1, MRAP2, MRLN, MSRA, MTTP, MUSK, MUSTN1, MYMX, MYO18B, MYOF, MYT1L, NDUFAF5, NFILZ, NKPD1, NOTCH2NLA,
NUDT17, OR2A42, OR2J3, OR4D1, OR6B1, OR9H1, OR9Q1, P2RX2, P2RX6, PANO1, PCDHGB3, PDE6A, PDE7B, PIK3C2G, PIK3R3, PIP5K1B, PLEKHH2, PLIN1, PMS1, POLR2K, PON1, POU2F3, POU3F2, PPFIBP1, PPP4R3A,
PRAM1, PRH1, PROM1, PRSS27, PSCA, PSD2, PVALEF, RAD51AP2, RANBP9, RBP4, RFFL, RGPD3, RGS9, RNF20, ROPN1B, RPA4, RPH3A, RPL36, RSPH10B2, RTL5, SBSN, SCD5, SCT, SDHD, SEH1L,
SEMA6A, SEPTIN5, SERPINB4, SERPINF1, SHISA3, SKIC3, SLA2, SLC34A2, SLC35F4, SLC51A, SLC6A3, SLCO1C1, SLCO2B1, SMIM18, SNAP25, SP100, SP110, SPATA25, SPATA31H1, SPINK2, SREK1, SSTR4, STYXL2, TBC1D21, TCEA3,
TIPE2, TM4SF20, TMEM140, TMEM179, TMEM18, TMEM253, TMIGD2, TMPRSS11D, TMPRSS11F, TMPRSS13, TMPRSS3, TMT1B, TNFRSF13C, TRIP11, TSKU, TSPAN14, TSPAN16, TULP4, UBXN2B, UGT2A1, USP47, VEGFD, WSCD2, XKR7, YIPF7,
ZFYVE26, ZNF571, ZNF726

Silenced gene: LY6G5B
